Organism: Homo sapiens
Source: Harmonizome dataset LINCS L1000 CMAP Chemical Perturbation Consensus Signatures
Set type: small molecule perturbation
Association: gene-small molecule associations by differential expression of gene following small molecule perturbation
Measurement: gene expression by L1000 assay

Increased expression (127):
BTG2, ZMYM3, DOLK, HOXA10, RRM1, NCAPD3, PART1, WDR82, P2RY6, KIF18B, LARS2, SUOX, SETD1B, GPR171, MXRA5, ZBED1, TFEC, SLC61A1, SYNRG, PLA2R1, FEN1, MUC16, HPS6, PSRC1, NAA40,
JADE2, DCUN1D1, NSD1, KAT7, SALL2, POLD3, KHDRBS1, XYLT2, KPNA3, AURKA, MID1, SLAMF8, ACTR8, UBA7, BMPR1A, RPA1, NCOA6, CCR5, USP22, MAGEF1, PUDP, LY75, FASLG, C5orf15, RBMX,
MRM2, CNP, GPR157, GPSM2, MCM3, DROSHA, UMPS, DNAJC16, SMARCA4, NCKIPSD, CCNF, ARFGEF1, NDRG3, MTCL2, PARP2, TGFBRAP1, TRMT1L, NSMAF, KCND1, PHIP, PSMB5, AGO1, RANBP6, EOGT, ZNF174,
TUBGCP3, CSTF1, PAX2, BARD1, ZC3H4, ZNF629, UBOX5, PRKD3, GTSE1, CKAP2, MPHOSPH9, PRKAR2A, RTP4, TASOR, IL12B, SPDL1, PFN2, ZFP64, EED, ZNF135, IFNG, DDX23, ESR1, TARP, PURA,
C3orf18, ZNF592, DGLUCY, TGFBR3, PPM1H, PSTPIP2, CDC7, IL7, TFCP2, SLCO1A2, CHN1, MCM7, CCL4, NFRKB, RABGGTA, GIMAP4, BUB1, CRTC3, BHLHE41, CDK5RAP1, ATR, CHD8, APOL1, STAT4, POLA2,
SEMA4C, TCIM

Decreased expression (148):
- CEBPG (CCAAT enhancer binding protein gamma)
- HERPUD1 (homocysteine inducible ER protein with ubiquitin like domain 1)
- TSC22D3 (TSC22 domain family member 3)
- DNAJB9 (DnaJ heat shock protein family (Hsp40) member B9)
- CHAC1 (ChaC glutathione specific gamma-glutamylcyclotransferase 1)
- HMGCR (3-hydroxy-3-methylglutaryl-CoA reductase)
- PPP1R15A (protein phosphatase 1 regulatory subunit 15A)
- ASNS (asparagine synthetase (glutamine-hydrolyzing))
- FCMR (Fc mu receptor)
- HSPA5 (heat shock protein family A (Hsp70) member 5)
- CEBPB (CCAAT enhancer binding protein beta)
- LDLR (low density lipoprotein receptor)
- TRIB3 (tribbles pseudokinase 3)
- HYOU1 (hypoxia up-regulated 1)
- KRT34 (keratin 34)
- DHCR7 (7-dehydrocholesterol reductase)
- PDIA4 (protein disulfide isomerase family A member 4)
- HSPA6 (heat shock protein family A (Hsp70) member 6)
- CYP51A1 (cytochrome P450 family 51 subfamily A member 1)
- CBX4 (chromobox 4)
- DYRK3 (dual specificity tyrosine phosphorylation regulated kinase 3)
- IDI1 (isopentenyl-diphosphate delta isomerase 1)
- CARS1 (cysteinyl-tRNA synthetase 1)
- BTG1 (BTG anti-proliferation factor 1)
- XBP1 (X-box binding protein 1)
- HMGCS1 (3-hydroxy-3-methylglutaryl-CoA synthase 1)
- KDM6B (lysine demethylase 6B)
- CHIC2 (cysteine rich hydrophobic domain 2)
- KRT75 (keratin 75)
- MSMO1 (methylsterol monooxygenase 1)
- CSF2 (colony stimulating factor 2)
- EIF4EBP1 (eukaryotic translation initiation factor 4E binding protein 1)
- KCNG1 (potassium voltage-gated channel modifier subfamily G member 1)
- ZFP36 (ZFP36 zinc finger CCCH-type)
- IFRD1 (interferon related developmental regulator 1)
- ATF4 (activating transcription factor 4)
- KLF3 (KLF transcription factor 3)
- RGS2 (regulator of G protein signaling 2)
- PDIA6 (protein disulfide isomerase family A member 6)
- NFIL3 (nuclear factor, interleukin 3 regulated)
- EIF2AK3 (eukaryotic translation initiation factor 2 alpha kinase 3)
- DDIT4 (DNA damage inducible transcript 4)
- SLC3A2 (solute carrier family 3 member 2)
- SPAG9 (sperm associated antigen 9)
- HSP90B1 (heat shock protein 90 beta family member 1)
- UPP1 (uridine phosphorylase 1)
- SLC1A4 (solute carrier family 1 member 4)
- MAP1LC3B (microtubule associated protein 1 light chain 3 beta)
- IL11 (interleukin 11)
- HSPA13 (heat shock protein family A (Hsp70) member 13)
- ATF3 (activating transcription factor 3)
- ARMCX3 (armadillo repeat containing X-linked 3)
- IL36RN (interleukin 36 receptor antagonist)
- NOL3 (nucleolar protein 3)
- LARP6 (La ribonucleoprotein 6, translational regulator)
- KLF4 (KLF transcription factor 4)
- FDPS (farnesyl diphosphate synthase)
- CDK2AP2 (cyclin dependent kinase 2 associated protein 2)
- YPEL5 (yippee like 5)
- STC2 (stanniocalcin 2)
- KIAA0513 (KIAA0513)
- SLC2A3 (solute carrier family 2 member 3)
- BAG3 (BAG cochaperone 3)
- SERP1 (stress associated endoplasmic reticulum protein 1)
- ELL2 (elongation factor for RNA polymerase II 2)
- CD79A (CD79a molecule)
- HBP1 (HMG-box transcription factor 1)
- OSBPL2 (oxysterol binding protein like 2)
- MXD1 (MAX dimerization protein 1)
- SERPINB2 (serpin family B member 2)
- ERO1B (endoplasmic reticulum oxidoreductase 1 beta)
- NUMB (NUMB endocytic adaptor protein)
- SLC7A5 (solute carrier family 7 member 5)
- LSS (lanosterol synthase)
- OAZ1 (ornithine decarboxylase antizyme 1)
- MAFF (MAF bZIP transcription factor F)
- PER1 (period circadian regulator 1)
- IL36R (interleukin 36 receptor)
- OSER1 (oxidative stress responsive serine rich 1)
- GIT2 (GIT ArfGAP 2)
- KLHL21 (kelch like family member 21)
- TLE3 (TLE family member 3, transcriptional corepressor)
- NEFM (neurofilament medium chain)
- TAC3 (tachykinin precursor 3)
- CRELD2 (CRELD disulfide isomerase 2)
- HSD17B7 (hydroxysteroid 17-beta dehydrogenase 7)
- LGALSL (galectin like)
- IL1R2 (interleukin 1 receptor type 2)
- JOSD1 (Josephin domain containing 1)
- UAP1 (UDP-N-acetylglucosamine pyrophosphorylase 1)
- TMEM50B (transmembrane protein 50B)
- GOT1 (glutamic-oxaloacetic transaminase 1)
- SLC28A3 (solute carrier family 28 member 3)
- SDF2L1 (stromal cell derived factor 2 like 1)
- HP1BP3 (heterochromatin protein 1 binding protein 3)
- CRCT1 (cysteine rich C-terminal 1)
- NDEL1 (nudE neurodevelopment protein 1 like 1)
- SREBF2 (sterol regulatory element binding transcription factor 2)
- SEL1L (SEL1L adaptor subunit of SYVN1 ubiquitin ligase)
- SNAI1 (snail family transcriptional repressor 1)
- LIN37 (lin-37 DREAM MuvB core complex component)
- CTH (cystathionine gamma-lyase)
- CLDN18 (claudin 18)
- MLF1 (myeloid leukemia factor 1)
- EPX (eosinophil peroxidase)
- MVD (mevalonate diphosphate decarboxylase)
- IKZF5 (IKAROS family zinc finger 5)
- HBEGF (heparin binding EGF like growth factor)
- CAV1 (caveolin 1)
- CRELD1 (CRELD disulfide isomerase 1)
- NUPR1 (nuclear protein 1, transcriptional regulator)
- CGGBP1 (CGG triplet repeat binding protein 1)
- RNF103 (ring finger protein 103)
- PRG2 (proteoglycan 2, pro eosinophil major basic protein)
- ARK2N (arkadia (RNF111) N-terminal like PKA signaling regulator 2N)
- SPSB1 (splA/ryanodine receptor domain and SOCS box containing 1)
- PLVAP (plasmalemma vesicle associated protein)
- FKBP1A (FKBP prolyl isomerase 1A)
- CD44 (CD44 molecule (IN blood group))
- CHORDC1 (cysteine and histidine rich domain containing 1)
- GRK2 (G protein-coupled receptor kinase 2)
- LGALS4 (galectin 4)
- TM4SF5 (transmembrane 4 L six family member 5)
- SLC6A9 (solute carrier family 6 member 9)
- ERP44 (endoplasmic reticulum protein 44)
- ZNF473 (zinc finger protein 473)
- SEL1L3 (SEL1L family member 3)
- FICD (FIC domain protein adenylyltransferase)
- APBB1IP (amyloid beta precursor protein binding family B member 1 interacting protein)
- ZNF394 (zinc finger protein 394)
- TCP11L1 (t-complex 11 like 1)
- PKP1 (plakophilin 1)
- CD36 (CD36 molecule (CD36 blood group))
- SLC19A2 (solute carrier family 19 member 2)
- GOSR2 (golgi SNAP receptor complex member 2)
- MEF2A (myocyte enhancer factor 2A)
- ABCG5 (ATP binding cassette subfamily G member 5)
- KRT33A (keratin 33A)
- ATP6V0C (ATPase H+ transporting V0 subunit c)
- NDFIP1 (Nedd4 family interacting protein 1)
- SERINC1 (serine incorporator 1)
- CD55 (CD55 molecule (Cromer blood group))
- NGFR (nerve growth factor receptor)
- SPACA9 (sperm acrosome associated 9)
- PPP2R5B (protein phosphatase 2 regulatory subunit B'beta)
- GEM (GTP binding protein overexpressed in skeletal muscle)
- SLIT1 (slit guidance ligand 1)
- CLK3 (CDC like kinase 3)

Gene list: BRD-K28880788
